Organism: Homo sapiens
Source: Enrichr library LINCS L1000 Chem Pert
Set type: genes differentially expressed after treatment with a drug or compound
Resource: https://clue.io/

Up-regulated or higher (69):
- ADRA1A (adrenoceptor alpha 1A)
- AFF1 (ALF transcription elongation factor 1)
- AHCYL2 (adenosylhomocysteinase like 2)
- ANK2 (ankyrin 2)
- ARID4B (AT-rich interaction domain 4B)
- ATP9A (ATPase phospholipid transporting 9A)
- AUP1 (AUP1 lipid droplet regulating VLDL assembly factor)
- CALY (calcyon neuron specific vesicular protein)
- CCND2 (cyclin D2)
- DBI (diazepam binding inhibitor, acyl-CoA binding protein)
- EI24 (EI24 autophagy associated transmembrane protein)
- EPHX2 (epoxide hydrolase 2)
- FBXO7 (F-box protein 7)
- FBXO9 (F-box protein 9)
- GJB3 (gap junction protein beta 3)
- GUCY1B2 (guanylate cyclase 1 soluble subunit beta 2 (pseudogene))
- GUF1 (GTP binding elongation factor GUF1)
- HDC (histidine decarboxylase)
- HMBS (hydroxymethylbilane synthase)
- HTR5A (5-hydroxytryptamine receptor 5A)
- HUNK (hormonally up-regulated Neu-associated kinase)
- IGF1R (insulin like growth factor 1 receptor)
- IL16 (interleukin 16)
- IMPDH1 (inosine monophosphate dehydrogenase 1)
- INTS9 (integrator complex subunit 9)
- IPO7 (importin 7)
- ITGA2B (integrin subunit alpha 2b)
- ITGA4 (integrin subunit alpha 4)
- ITGB1BP1 (integrin subunit beta 1 binding protein 1)
- KCNK5 (potassium two pore domain channel subfamily K member 5)
- KDM4A (lysine demethylase 4A)
- KLF9 (KLF transcription factor 9)
- KLHL9 (kelch like family member 9)
- LRPAP1 (LDL receptor related protein associated protein 1)
- MSX1 (msh homeobox 1)
- NCR1 (natural cytotoxicity triggering receptor 1)
- NFKBIB (NFKB inhibitor beta)
- NOS2 (nitric oxide synthase 2)
- NPEPL1 (aminopeptidase like 1)
- NPHS1 (NPHS1 adhesion molecule, nephrin)
- NPRL3 (NPR3 like, GATOR1 complex subunit)
- NR0B1 (nuclear receptor subfamily 0 group B member 1)
- NR0B2 (nuclear receptor subfamily 0 group B member 2)
- NTRK2 (neurotrophic receptor tyrosine kinase 2)
- OGT (O-linked N-acetylglucosamine (GlcNAc) transferase)
- OXA1L (OXA1L mitochondrial inner membrane insertase)
- PGAM1 (phosphoglycerate mutase 1)
- PKLR (pyruvate kinase L/R)
- PPP1R14B (protein phosphatase 1 regulatory inhibitor subunit 14B)
- PPP2R5D (protein phosphatase 2 regulatory subunit B'delta)
- PRR16 (proline rich 16)
- PTPN21 (protein tyrosine phosphatase non-receptor type 21)
- PTPRJ (protein tyrosine phosphatase receptor type J)
- REEP4 (receptor accessory protein 4)
- RPA1 (replication protein A1)
- RPS6KB1 (ribosomal protein S6 kinase B1)
- SOX11 (SRY-box transcription factor 11)
- SYNRG (synergin gamma)
- TAFAZZIN (tafazzin, phospholipid-lysophospholipid transacylase)
- TAPBPL (TAP binding protein like)
- TGM1 (transglutaminase 1)
- TJAP1 (tight junction associated protein 1)
- TM4SF1 (transmembrane 4 L six family member 1)
- UBR7 (ubiquitin protein ligase E3 component n-recognin 7)
- WNT7A (Wnt family member 7A)
- WSB2 (WD repeat and SOCS box containing 2)
- XK (X-linked Kx blood group antigen, Kell and VPS13A binding protein)
- XPNPEP2 (X-prolyl aminopeptidase 2)
- YIPF1 (Yip1 domain family member 1)

Down-regulated or lower (18):
ACO2, ACTL8, ADCY2, AGL, ARHGAP28, ARHGEF6, ASGR2, ATP6V0A2, CARHSP1, CDK16, CIB2, CNTNAP1, DHRS12, DLK2, H3C11, NMT1, TGFBR2, TNFRSF21

Set: CPC005 A549 6H-zk 756326-10.0
